chlorpromazine-1864
Homo sapiens, Enrichr library Old CMAP

Set type: genes differentially expressed after treatment with a drug or compound
Resource: http://www.broadinstitute.org/cmap/

Up-regulated or higher (100):
- AGAP2 (ArfGAP with GTPase domain, ankyrin repeat and PH domain 2)
- ANKRD36 (ankyrin repeat domain 36)
- AQP1 (aquaporin 1 (Colton blood group))
- ARHGEF9 (Cdc42 guanine nucleotide exchange factor 9)
- ATF6B (activating transcription factor 6 beta)
- B3GNT1
- BCL2 (BCL2 apoptosis regulator)
- BMAL1 (basic helix-loop-helix ARNT like 1)
- BRD4 (bromodomain containing 4)
- BTBD7 (BTB domain containing 7)
- BTBD8 (BTB domain containing 8)
- BTN2A1 (butyrophilin subfamily 2 member A1)
- CA5BP1 (carbonic anhydrase 5B pseudogene 1)
- CAP2 (cyclase associated actin cytoskeleton regulatory protein 2)
- CCDC106 (coiled-coil domain containing 106)
- CCL4 (C-C motif chemokine ligand 4)
- CCSER2 (coiled-coil serine rich protein 2)
- CD300C (CD300c molecule)
- CFP (complement factor properdin)
- CIC (capicua transcriptional repressor)
- CLCA1 (chloride channel accessory 1)
- CMAHP (cytidine monophospho-N-acetylneuraminic acid hydroxylase, pseudogene)
- COQ7 (coenzyme Q7, hydroxylase)
- CREM (cAMP responsive element modulator)
- CSF2RA (colony stimulating factor 2 receptor subunit alpha)
- CTNNBIP1 (catenin beta interacting protein 1)
- CYTH1 (cytohesin 1)
- DAPK1 (death associated protein kinase 1)
- DNAJB9 (DnaJ heat shock protein family (Hsp40) member B9)
- ELOVL5 (ELOVL fatty acid elongase 5)
- EPHB6 (EPH receptor B6)
- EPOR (erythropoietin receptor)
- ERN2 (endoplasmic reticulum to nucleus signaling 2)
- FBRS (fibrosin)
- FKBP5 (FKBP prolyl isomerase 5)
- FLCN (folliculin)
- FZD2 (frizzled class receptor 2)
- GABARAPL1 (GABA type A receptor associated protein like 1)
- GABRB2 (gamma-aminobutyric acid type A receptor subunit beta2)
- GAMT (guanidinoacetate N-methyltransferase)
- GPRIN2 (G protein regulated inducer of neurite outgrowth 2)
- H2BC4 (H2B clustered histone 4)
- HCFC1R1 (host cell factor C1 regulator 1)
- IDH3G (isocitrate dehydrogenase (NAD(+)) 3 non-catalytic subunit gamma)
- INPP4A (inositol polyphosphate-4-phosphatase type I A)
- IQSEC2 (IQ motif and Sec7 domain ArfGEF 2)
- JAG1 (jagged canonical Notch ligand 1)
- JUND (JunD proto-oncogene, AP-1 transcription factor subunit)
- JUP (junction plakoglobin)
- KCNAB2 (potassium voltage-gated channel subfamily A regulatory beta subunit 2)
- KLHL36 (kelch like family member 36)
- KMO (kynurenine 3-monooxygenase)
- KMT5A (lysine methyltransferase 5A)
- KRCC1 (lysine rich coiled-coil 1)
- LPAR1 (lysophosphatidic acid receptor 1)
- LSS (lanosterol synthase)
- MBNL2 (muscleblind like splicing regulator 2)
- MCTP2 (multiple C2 and transmembrane domain containing 2)
- MPZL1 (myelin protein zero like 1)
- MRC2 (mannose receptor C-type 2)
- MST1 (macrophage stimulating 1)
- N4BP2L2-IT2 (N4BPL2 intronic transcript 2)
- NDRG2 (NDRG family member 2)
- OGFOD2 (2-oxoglutarate and iron dependent oxygenase domain containing 2)
- PACS2 (phosphofurin acidic cluster sorting protein 2)
- PBXIP1 (PBX homeobox interacting protein 1)
- PDE4DIP (phosphodiesterase 4D interacting protein)
- PIM2 (Pim-2 proto-oncogene, serine/threonine kinase)
- PLA2G15 (phospholipase A2 group XV)
- PMAIP1 (phorbol-12-myristate-13-acetate-induced protein 1)
- POMGNT1 (protein O-linked mannose N-acetylglucosaminyltransferase 1 (beta 1,2-))
- PORCN (porcupine O-acyltransferase)
- PPP1R15A (protein phosphatase 1 regulatory subunit 15A)
- PRR4 (proline rich 4)
- PRSS3 (serine protease 3)
- PRSS53 (serine protease 53)
- PTH2R (parathyroid hormone 2 receptor)
- RB1CC1 (RB1 inducible coiled-coil 1)
- RCAN1 (regulator of calcineurin 1)
- RGL1 (ral guanine nucleotide dissociation stimulator like 1)
- RNFT1 (ring finger protein, transmembrane 1)
- RUSF1 (RUS family member 1)
- SAA4 (serum amyloid A4, constitutive)
- SIN3B (SIN3 transcription regulator family member B)
- SLCO4C1 (solute carrier organic anion transporter family member 4C1)
- SOS1 (SOS Ras/Rac guanine nucleotide exchange factor 1)
- SP140 (SP140 nuclear body protein)
- SPAG9 (sperm associated antigen 9)
- SULT1A2 (sulfotransferase family 1A member 2)
- TJAP1 (tight junction associated protein 1)
- TLE1 (TLE family member 1, transcriptional corepressor)
- TSPOAP1 (TSPO associated protein 1)
- TWSG1 (twisted gastrulation BMP signaling modulator 1)
- UBE2D4 (ubiquitin conjugating enzyme E2 D4)
- VCPIP1 (valosin containing protein interacting protein 1)
- VPS53 (VPS53 subunit of GARP complex)
- XDH (xanthine dehydrogenase)
- ZBTB10 (zinc finger and BTB domain containing 10)
- ZNF254 (zinc finger protein 254)
- ZNF324 (zinc finger protein 324)

Down-regulated or lower (100):
- ADGRE2 (adhesion G protein-coupled receptor E2)
- ADRB2 (adrenoceptor beta 2)
- AP1S1 (adaptor related protein complex 1 subunit sigma 1)
- APOLD1 (apolipoprotein L domain containing 1)
- ASCC1 (activating signal cointegrator 1 complex subunit 1)
- ASH1L (ASH1 like histone lysine methyltransferase)
- ATAD5 (ATPase family AAA domain containing 5)
- BACE1 (beta-secretase 1)
- BAHD1 (bromo adjacent homology domain containing 1)
- BAP1 (BRCA1 associated deubiquitinase 1)
- BCL2L2 (BCL2 like 2)
- BCORL1 (BCL6 corepressor like 1)
- BRAF (B-Raf proto-oncogene, serine/threonine kinase)
- C14orf93 (chromosome 14 open reading frame 93)
- C1QTNF3 (C1q and TNF related 3)
- C22orf46P (chromosome 22 open reading frame 46, pseudogene)
- C2CD2 (C2 calcium dependent domain containing 2)
- CCNT1 (cyclin T1)
- CCZ1B (CCZ1B vacuolar protein trafficking and biogenesis associated)
- CD3D (CD3 delta subunit of T-cell receptor complex)
- CD82 (CD82 molecule)
- CRTAP (cartilage associated protein)
- CTSG (cathepsin G)
- DECR2 (2,4-dienoyl-CoA reductase 2)
- DHX57 (DExH-box helicase 57)
- DOLK (dolichol kinase)
- DSE (dermatan sulfate epimerase)
- DUSP2 (dual specificity phosphatase 2)
- ECI2 (enoyl-CoA delta isomerase 2)
- ENTPD7 (ectonucleoside triphosphate diphosphohydrolase 7)
- FCGR1A (Fc gamma receptor Ia)
- FCGRT (Fc gamma receptor and transporter)
- FHIT (fragile histidine triad diadenosine triphosphatase)
- GCH1 (GTP cyclohydrolase 1)
- GIPC1 (GIPC PDZ domain containing family member 1)
- GNL1 (G protein nucleolar 1)
- GRWD1 (glutamate rich WD repeat containing 1)
- HERC6 (HECT and RLD domain containing E3 ubiquitin protein ligase family member 6)
- HOXA1 (homeobox A1)
- HSPA1L (heat shock protein family A (Hsp70) member 1 like)
- HYMAI (hydatidiform mole associated and imprinted)
- IFT81 (intraflagellar transport 81)
- INF2 (inverted formin 2)
- IPPK (inositol-pentakisphosphate 2-kinase)
- KCNMB1 (potassium calcium-activated channel subfamily M regulatory beta subunit 1)
- KIFC1 (kinesin family member C1)
- LMNB1 (lamin B1)
- LOC100291860
- LPAR4 (lysophosphatidic acid receptor 4)
- LRFN4 (leucine rich repeat and fibronectin type III domain containing 4)
- LRP5 (LDL receptor related protein 5)
- LYPLA2P1 (LYPLA2 pseudogene 1)
- MCM9 (minichromosome maintenance 9 homologous recombination repair factor)
- METTL2B (methyltransferase 2B, tRNA N3-cytidine)
- MRPL17 (mitochondrial ribosomal protein L17)
- MYO19 (myosin XIX)
- NIPSNAP3B (nipsnap homolog 3B)
- NR1D2 (nuclear receptor subfamily 1 group D member 2)
- OAS3 (2'-5'-oligoadenylate synthetase 3)
- OR7E156P (olfactory receptor family 7 subfamily E member 156 pseudogene)
- PALS2 (protein associated with LIN7 2, MAGUK p55 family member)
- PARP16 (poly(ADP-ribose) polymerase family member 16)
- PDLIM2 (PDZ and LIM domain 2)
- PIGL (phosphatidylinositol glycan anchor biosynthesis class L)
- PIK3C2B (phosphatidylinositol-4-phosphate 3-kinase catalytic subunit type 2 beta)
- PIK3R2 (phosphoinositide-3-kinase regulatory subunit 2)
- POLH (DNA polymerase eta)
- PRR7 (proline rich 7, synaptic)
- RASSF1 (Ras association domain family member 1)
- RNF19A (ring finger protein 19A, RBR E3 ubiquitin protein ligase)
- ROR2 (ROR family WNT receptor 2)
- RUSC2 (RUN and SH3 domain containing 2)
- SESN1 (sestrin 1)
- SETD1A (SET domain containing 1A, histone lysine methyltransferase)
- SIDT1 (SID1 transmembrane family member 1)
- SIGIRR (single Ig and TIR domain containing)
- SLC10A3 (solute carrier family 10 member 3)
- SLC39A7 (solute carrier family 39 member 7)
- SLC44A1 (solute carrier family 44 member 1)
- SNHG20 (small nucleolar RNA host gene 20)
- SNRNP35 (small nuclear ribonucleoprotein U11/U12 subunit 35)
- SPATA2L (spermatogenesis associated 2 like)
- SPRY1 (sprouty RTK signaling antagonist 1)
- TAF15 (TATA-box binding protein associated factor 15)
- TESK1 (testis associated actin remodelling kinase 1)
- TMEM177 (transmembrane protein 177)
- TNFRSF12A (TNF receptor superfamily member 12A)
- TPST2 (tyrosylprotein sulfotransferase 2)
- TRAF1 (TNF receptor associated factor 1)
- TSPAN14 (tetraspanin 14)
- TSPAN32 (tetraspanin 32)
- USB1 (U6 snRNA biogenesis phosphodiesterase 1)
- ZBED8 (zinc finger BED-type containing 8)
- ZC3H3 (zinc finger CCCH-type containing 3)
- ZMYM3 (zinc finger MYM-type containing 3)
- ZNF137P (zinc finger protein 137, pseudogene)
- ZNF408 (zinc finger protein 408)
- ZNF428 (zinc finger protein 428)
- ZNF747 (zinc finger protein 747)
- ZNF768 (zinc finger protein 768)
